Organism: Homo sapiens
Source: Enrichr library HDSigDB Human 2021
Set type: gene signatures collected for Huntington's disease research
Resource: https://www.hdinhd.org/

Genes (45):
RNPS1, LCP1, CLCN4, FAM32A, H1-5, BRWD1, MCAT, RASA3, MRE11, MTMR10, LAMC3, MAP3K12, PAFAH1B2, GPAM, ACVR1B, CDYL2, STEEP1, TRPC4AP, MAP3K6, RELN, CHD4, XPO7, ALS2, RFC3, IGBP1C,
MAP3K15, ARHGDIB, BCAR1, KRT35, RBBP7, SLTM, SPCS2, SLC25A5, PLLP, PML, PIGB, SUPT6H, VPS35, SAMHD1, IGBP1, KRT33A, ZDHHC8, ALCAM, MEGF10, CDH15

Set: Down-regulated Insoluble Proteins In Hippocampus Of 12 Wk R6/2 Mice PXD004973
